CPC007 VCAP 6H-BRD-K99475920-10.0
Homo sapiens, Enrichr library LINCS L1000 Chem Pert

Set type: genes differentially expressed after treatment with a drug or compound
Resource: https://clue.io/

Up-regulated or higher (17):
- TCFL5 (transcription factor like 5)
- NOX4 (NADPH oxidase 4)
- PPP2R5D (protein phosphatase 2 regulatory subunit B'delta)
- DLEC1 (DLEC1 cilia and flagella associated protein)
- HSPG2 (heparan sulfate proteoglycan 2)
- BDH2 (3-hydroxybutyrate dehydrogenase 2)
- HUS1 (HUS1 checkpoint clamp component)
- SMC3 (structural maintenance of chromosomes 3)
- TSKU (tsukushi, small leucine rich proteoglycan)
- RB1 (RB transcriptional corepressor 1)
- BNIP3 (BCL2 interacting protein 3)
- DKK3 (dickkopf Wnt signaling pathway inhibitor 3)
- CYCS (cytochrome c, somatic)
- IL12A (interleukin 12A)
- NUP88 (nucleoporin 88)
- HUNK (hormonally up-regulated Neu-associated kinase)
- NENF (neudesin neurotrophic factor)

Down-regulated or lower (9):
ARTN, C6orf62, CCDC93, CPSF6, CRB1, DNAH3, GYG2, JPT2, SNHG20
